# LJP009 HEPG2 24H-PD-0325901-10

Organism: Homo sapiens
Source: Enrichr library LINCS L1000 Chem Pert
Set type: genes differentially expressed after treatment with a drug or compound
Resource: https://clue.io/

Up-regulated or higher (98):
- ABAT (4-aminobutyrate aminotransferase)
- ABHD4 (abhydrolase domain containing 4, N-acyl phospholipase B)
- ADH6 (alcohol dehydrogenase 6 (class V))
- AGT (angiotensinogen)
- AKR1C1 (aldo-keto reductase family 1 member C1)
- AKR1C2 (aldo-keto reductase family 1 member C2)
- AKR1C3 (aldo-keto reductase family 1 member C3)
- ALDH6A1 (aldehyde dehydrogenase 6 family member A1)
- AMACR (alpha-methylacyl-CoA racemase)
- ATP6V0E1 (ATPase H+ transporting V0 subunit e1)
- BBOX1 (gamma-butyrobetaine hydroxylase 1)
- C5 (complement C5)
- CAT (catalase)
- CCNG2 (cyclin G2)
- CDC42EP4 (CDC42 effector protein 4)
- CDH2 (cadherin 2)
- CDO1 (cysteine dioxygenase type 1)
- CEBPA (CCAAT enhancer binding protein alpha)
- CES1 (carboxylesterase 1)
- CFB (complement factor B)
- CHI3L2 (chitinase 3 like 2)
- CHL1 (cell adhesion molecule L1 like)
- CPS1 (carbamoyl-phosphate synthase 1)
- CRYAB (crystallin alpha B)
- CYP27A1 (cytochrome P450 family 27 subfamily A member 1)
- DBI (diazepam binding inhibitor, acyl-CoA binding protein)
- DDIT4 (DNA damage inducible transcript 4)
- DDX3Y (DEAD-box helicase 3 Y-linked)
- DST (dystonin)
- ELOVL2 (ELOVL fatty acid elongase 2)
- ERBB2 (erb-b2 receptor tyrosine kinase 2)
- F7 (coagulation factor VII)
- FADS1 (fatty acid desaturase 1)
- FGF1 (fibroblast growth factor 1)
- FGFR3 (fibroblast growth factor receptor 3)
- FOLR1 (folate receptor alpha)
- FOXO4 (forkhead box O4)
- FTH1 (ferritin heavy chain 1)
- FXYD2 (FXYD domain containing ion transport regulator 2)
- GATM (glycine amidinotransferase)
- GDPD5 (glycerophosphodiester phosphodiesterase domain containing 5)
- GPER1 (G protein-coupled estrogen receptor 1)
- GSTA1 (glutathione S-transferase alpha 1)
- GSTA4 (glutathione S-transferase alpha 4)
- HMGCS1 (3-hydroxy-3-methylglutaryl-CoA synthase 1)
- HMOX1 (heme oxygenase 1)
- HSDL2 (hydroxysteroid dehydrogenase like 2)
- ID2 (inhibitor of DNA binding 2)
- ID4 (inhibitor of DNA binding 4)
- KCNJ16 (potassium inwardly rectifying channel subfamily J member 16)
- LAPTM4B (lysosomal protein transmembrane 4 beta)
- LSS (lanosterol synthase)
- MINDY1 (MINDY lysine 48 deubiquitinase 1)
- MMP7 (matrix metallopeptidase 7)
- MPC2 (mitochondrial pyruvate carrier 2)
- MTMR11 (myotubularin related protein 11)
- MXD4 (MAX dimerization protein 4)
- MYO6 (myosin VI)
- NDRG2 (NDRG family member 2)
- NFIL3 (nuclear factor, interleukin 3 regulated)
- NIPSNAP1 (nipsnap homolog 1)
- NRCAM (neuronal cell adhesion molecule)
- NSDHL (NAD(P) dependent 3-beta-hydroxysteroid dehydrogenase NSDHL)
- NUPR1 (nuclear protein 1, transcriptional regulator)
- NXT2 (nuclear transport factor 2 like export factor 2)
- PBLD (phenazine biosynthesis like protein domain containing)
- PDZK1 (PDZ domain containing 1)
- PDZK1IP1 (PDZK1 interacting protein 1)
- PIK3R1 (phosphoinositide-3-kinase regulatory subunit 1)
- PLEKHB1 (pleckstrin homology domain containing B1)
- PPM1H (protein phosphatase, Mg2+/Mn2+ dependent 1H)
- PRKCA (protein kinase C alpha)
- PRUNE1 (prune exopolyphosphatase 1)
- QPRT (quinolinate phosphoribosyltransferase)
- RAB4A (RAB4A, member RAS oncogene family)
- RBM15B (RNA binding motif protein 15B)
- REG1A (regenerating family member 1 alpha)
- RGS1 (regulator of G protein signaling 1)
- SCD (stearoyl-CoA desaturase)
- SEL1L3 (SEL1L family member 3)
- SERPINA3 (serpin family A member 3)
- SESN1 (sestrin 1)
- SGK1 (serum/glucocorticoid regulated kinase 1)
- SLC11A2 (solute carrier family 11 member 2)
- SLC47A1 (solute carrier family 47 member 1)
- SLC4A4 (solute carrier family 4 member 4)
- SRC (SRC proto-oncogene, non-receptor tyrosine kinase)
- STAT1 (signal transducer and activator of transcription 1)
- SYNE2 (spectrin repeat containing nuclear envelope protein 2)
- TBX2 (T-box transcription factor 2)
- TF (transferrin)
- TM7SF2 (transmembrane 7 superfamily member 2)
- TNFSF10 (TNF superfamily member 10)
- TPD52L1 (TPD52 like 1)
- TSPYL4 (TSPY like 4)
- TSPYL5 (TSPY like 5)
- UGT2B28 (UDP glucuronosyltransferase family 2 member B28)
- ZFAND6 (zinc finger AN1-type containing 6)

Down-regulated or lower (115):
ACTG2, ADAM9, ADM, AEBP1, AKAP12, ALDH1A3, ALDOA, ANGPTL2, ANXA1, AREG, ARHGDIA, ARHGDIB, CAV1, CCN1, CD200, CD24, CD55, CD74, CD9, CDC20, CEACAM1, CEMIP2, CILP, CISH, CLEC2B,
COL15A1, COL1A2, COL3A1, COL6A3, CST7, CXCL9, CYTL1, DDX21, DEFA4, DKK3, DUSP6, ECT2, EGR1, EGR3, EIF1AX, EMP1, EREG, ERG, ETS2, F2RL1, FABP5, FAM3C, FAT1, FGFR1, FILIP1L,
FOSL1, GUSBP11, HES1, HK2, HLA-DPA1, HLA-DQB1, HLA-DRA, HLA-DRB1, ICAM1, IER2, IER3, IGF1, IGFBP7, IGHM, IGKC, IGKV1-5, IGKV4-1, IGL, IGLL3P, INPP1, JAG1, JCHAIN, KRT18, KRT19, KRT8,
LEF1, LIF, LY96, MAFF, MMP9, MXRA5, MYB, MYH11, NVL, ODC1, PHLDA1, PHLDA2, PLN, PLS3, PNO1, POU2AF1, PRELP, PSMA2, PUS7, RAPGEF5, RGS5, RPIA, S100A9, SERPINB1, SHC1,
SINHCAF, SNX7, SPARCL1, SPTAN1, SPTBN1, TAGLN, TCL1A, TENT4A, THBS1, THBS2, TSPAN4, UPP1, XBP1, XIST, ZFP36L1
